Gene list: PNU-0230031-4757
Species: Homo sapiens
Database: Harmonizome dataset CMAP Signatures of Differentially Expressed Genes for Small Molecules
Set type: small molecule perturbation
Association: gene-small molecule associations by differential expression of gene following small molecule perturbation
Measurement: gene expression by microarray

Increased expression (99):
ABCC3, AMPH, ANGPTL2, AQP1, BAZ2A, BCAN, BMP10, C1orf54, CAMSAP1, CATSPERZ, CCDC57, CCDC71, CCDC81, CCL27, CDO1, CHM, CLTC, CPS1, CTNNA1, CYP1A1, CYP2A6, DOK4, EGFR, EPHA3, EYA3,
FAM182B, FGD1, FHL1, FOXG1, G0S2, GAD2, GHRHR, GNG3, GPR162, GREB1L, GRK2, GRM7, HIPK3, HNF1B, IFT27, IGF2BP3, IL11, IL1B, INSL4, ITPR2, JRK, KCNH2, KCNMA1, KYNU, LMTK1,
LYL1, MAPK11, MARK4, MAU2, MR1, MRPL20, MRPL41, MSR1, NLGN1, NOD1, OBSCN, PAWR, PBXIP1, PGLYRP4, PKD1L1-AS1, PLCD1, PPARD, PRKCE, PTGDR2, PTGDS, PTH2R, PVR, QTMAN, RAB3GAP2, RAB40AL,
RAB40C, RARB, RPL35A, RSU1, RTEL1, RYR2, S100A7, SH3GL3, SKP2, SLC11A1, SLC6A6, STK3, SVEP1, TAGLN3, TBC1D2, TEX15, TFEB, THOC5, TNFAIP2, TNFSF9, WSB1, ZCCHC24, ZFTRAF1, ZNF224

Decreased expression (99):
- CCZ1B (CCZ1B vacuolar protein trafficking and biogenesis associated)
- KDM8 (lysine demethylase 8 (putative))
- OR7E156P (olfactory receptor family 7 subfamily E member 156 pseudogene)
- WDR33 (WD repeat domain 33)
- MMP15 (matrix metallopeptidase 15)
- ZNF134 (zinc finger protein 134)
- BAGE (B melanoma antigen)
- CRYBB2P1 (crystallin beta B2 pseudogene 1)
- VPS9D1 (VPS9 domain containing 1)
- NYNRIN (NYN domain and retroviral integrase containing)
- CGREF1 (cell growth regulator with EF-hand domain 1)
- CIC (capicua transcriptional repressor)
- ZNF672 (zinc finger protein 672)
- ALPK1 (alpha kinase 1)
- RAB3IL1 (RAB3A interacting protein like 1)
- TTLL1 (TTL family tubulin polyglutamylase complex subunit L1)
- ARHGEF1 (Rho guanine nucleotide exchange factor 1)
- IDI2-AS1 (IDI2 antisense RNA 1)
- TBX3 (T-box transcription factor 3)
- MAB21L4 (mab-21 like 4)
- FAM110B (family with sequence similarity 110 member B)
- HPS6 (HPS6 biogenesis of lysosomal organelles complex 2 subunit 3)
- ARC (activity regulated cytoskeleton associated protein)
- TMEM53 (transmembrane protein 53)
- MID1IP1 (MID1 interacting protein 1)
- LTC4S (leukotriene C4 synthase)
- RPGR (retinitis pigmentosa GTPase regulator)
- ALG12 (ALG12 alpha-1,6-mannosyltransferase)
- ZNF551 (zinc finger protein 551)
- HCAR3 (hydroxycarboxylic acid receptor 3)
- NOS1AP (nitric oxide synthase 1 adaptor protein)
- SRPX (sushi repeat containing protein X-linked)
- PAQR6 (progestin and adipoQ receptor family member 6)
- GLRA1 (glycine receptor alpha 1)
- CHMP6 (charged multivesicular body protein 6)
- IRF2BP1 (interferon regulatory factor 2 binding protein 1)
- UCN (urocortin)
- ZSCAN31 (zinc finger and SCAN domain containing 31)
- FGF23 (fibroblast growth factor 23)
- NIPAL2 (NIPA like domain containing 2)
- APOD (apolipoprotein D)
- NNAT (neuronatin)
- PGR (progesterone receptor)
- MAP3K8 (mitogen-activated protein kinase kinase kinase 8)
- PCOTH (prostate and testis expressed opposite C1QTNF9B and MIPEP)
- LARP6 (La ribonucleoprotein 6, translational regulator)
- MYL5 (myosin light chain 5)
- ABI3BP (ABI family member 3 binding protein)
- TRAPPC14 (trafficking protein particle complex subunit 14)
- LHPP (phospholysine phosphohistidine inorganic pyrophosphate phosphatase)
- HCG4 (HLA complex group 4)
- LOC202181
- CLCF1 (cardiotrophin like cytokine factor 1)
- MFGE8 (milk fat globule EGF and factor V/VIII domain containing)
- CD82 (CD82 molecule)
- HERC5 (HECT and RLD domain containing E3 ubiquitin protein ligase 5)
- NXN (nucleoredoxin)
- TENT5C (terminal nucleotidyltransferase 5C)
- OR2F1 (olfactory receptor family 2 subfamily F member 1)
- JMJD4 (jumonji domain containing 4)
- KCTD17 (potassium channel tetramerization domain containing 17)
- C14orf93 (chromosome 14 open reading frame 93)
- TMEM242 (transmembrane protein 242)
- ETNK2 (ethanolamine kinase 2)
- PRSS53 (serine protease 53)
- IFI6 (interferon alpha inducible protein 6)
- RAB3A (RAB3A, member RAS oncogene family)
- FANCE (FA complementation group E)
- GPX2 (glutathione peroxidase 2)
- SAMD9 (sterile alpha motif domain containing 9)
- ST3GAL5 (ST3 beta-galactoside alpha-2,3-sialyltransferase 5)
- ANKZF1 (ankyrin repeat and zinc finger peptidyl tRNA hydrolase 1)
- AMT (aminomethyltransferase)
- CYP26B1 (cytochrome P450 family 26 subfamily B member 1)
- GBP2 (guanylate binding protein 2)
- CLSTN2 (calsyntenin 2)
- LIN7A (lin-7 cell polarity scaffold A)
- VPS37C (VPS37C subunit of ESCRT-I)
- ANXA2P3 (annexin A2 pseudogene 3)
- NACA2 (nascent polypeptide associated complex subunit alpha 2)
- FAM131A (family with sequence similarity 131 member A)
- ERN2 (endoplasmic reticulum to nucleus signaling 2)
- ARHGAP45 (Rho GTPase activating protein 45)
- CLDN1 (claudin 1)
- JHY (junctional cadherin complex regulator)
- INPP5J (inositol polyphosphate-5-phosphatase J)
- FBXW7 (F-box and WD repeat domain containing 7)
- CLEC7A (C-type lectin domain containing 7A)
- ADAP2 (ArfGAP with dual PH domains 2)
- NHERF2 (NHERF family PDZ scaffold protein 2)
- TBX19 (T-box transcription factor 19)
- ETAA1 (ETAA1 activator of ATR kinase)
- DSPP (dentin sialophosphoprotein)
- SULT1B1 (sulfotransferase family 1B member 1)
- EDEM1 (ER degradation enhancing alpha-mannosidase like protein 1)
- NOL12 (nucleolar protein 12)
- AGMAT (agmatinase (putative))
- OVOL1 (ovo like transcriptional repressor 1)
- TNRC6B (trinucleotide repeat containing adaptor 6B)
